Organism: Homo sapiens
Source: Enrichr library Disease Perturbations from GEO
Set type: genes differentially expressed in disease samples or models against controls
Resource: http://www.ncbi.nlm.nih.gov/geo/

Up-regulated or higher (289):
ABCC5, ACTA1, ACTC1, ACTN2, ACYP2, ADI1, ADIPOQ, AFG3L2, AGL, AK1, ANK1, ANKRD2, ANXA2, ANXA2P2, AOPEP, APIP, APOBEC2, APOD, ARFGAP2, ARPP19, ATF3, ATF4, ATP1B1, ATP2A2, ATP5MC1,
ATP5MC3, ATP5ME, ATP5PB, ATP5PD, ATP5PF, ATP5PO, AURKAIP1, BAG3, BIN1, BLCAP, BLOC1S1, BTBD1, C1orf105, CAB39, CALM2, CAND2, CAP2, CASQ1, CASQ2, CAST, CAV3, CDC123, CHCHD2, CIDEC, CILP,
CKB, CKM, CKMT2, CNBP, CNN1, COQ8A, COX17, COX4I1, COX5A, COX5B, COX6B1, COX7A2, COX7B, COX7C, COX8A, COXFA4, CRYAB, CSNK2B, CSRP3, CTNNAL1, CYB5R1, CYC1, CYCS, DBI, DBNDD2,
DDAH1, DHRS4, DNAJB4, DUSP13B, EGLN1, EIF1AY, EIF3CL, EIF3K, ENAH, ENO3, F13A1, FABP7, FAU, FEM1C, FHL1, FHOD1, FKBP5, FKSG49, FLNC, FOLR2, FOXO1, FTH1P5, G3BP2, GBE1, GHITM,
GNAS, GOT1, GPSM2, GPX4, GRB14, GSTM3, GTF3A, GYS1, H3P6, HMGN2, HNRNPA2B1, HSP90AA1, HSPA1A, HSPA1B, HSPA2, HSPA5, HSPB1, HSPB3, HSPB7, HSPB8, IGK, IL32, ISCU, ITGAE, ITGB1BP2,
KCNE5, KDM5D, KIAA0232, KLHL41, LDHB, LPIN1, MAP7D1, MAPKAPK3, MB, MDH1, MEF2C, MICU2, MKNK2, MMADHC, MORF4L1, MPC1, MPC2, MRPL23, MRPL33, MTCH2, MYBPH, MYH8, MYL1, MYL11, MYL3,
MYL6B, MYLK3, MYO18A, MYOT, MYOZ3, NAA50, NDUFA1, NDUFA13, NDUFAB1, NDUFB11, NDUFB2, NDUFB3, NDUFB5, NDUFB8, NDUFC1, NDUFS1, NDUFS2, NDUFS3, NDUFS4, NDUFS5, NDUFV2, NEB, NGRN, NMRK2, NNMT,
NOP53, NRAP, NSA2, OAZ1, ODC1, PADI2, PALMD, PCNT, PDLIM3, PDLIM5, PFKM, PFN2, PHB2, PINK1, PKIA, PLA2G4C, PLAAT3, PLN, PNO1, PNPLA2, POLR2J2, PPA1, PPP1CC, PPP1R14B, PPP1R3C,
PRKAG1, PTP4A2, PTS, PUF60, RACK1, RAP1A, RECK, REXO2, RNF115, RNF34, RPL12, RPL29, RPL37A, RPL7A, RPLP0P6, RPS15, RPS25, RPS4Y1, RPS7, RPS8, RRAD, RTL8C, RTN4, RYR1, S100A6,
SACS, SCD5, SEC31B, SERPINF1, SIRT2, SLC25A16, SLC25A3, SLC25A4, SLC5A5, SLIRP, SLN, SMPX, SMTN, SNURF, SNX3, SPTB, SPTSSA, SRP9, SRPK3, STARD7, STRAP, STX1A, SYNC, TCEAL1, TCTN2,
TFRC, THBS4, TIMM8B, TMA7, TMEM43, TMOD1, TNNC1, TNNC2, TNNI2, TOB1, TPD52L1, TPI1, TPM2, TPM3, TPPP3, TPT1, TRDN, TRIM38, TSPAN7, TTN, TUBB4B, TUFM, UGP2, UQCR10, UQCR11,
UQCRB, UQCRC1, UQCRFS1, UQCRH, UQCRQ, UTP11, VCL, VDAC2, WDR83OS, YBX1, YBX3, YWHAE, ZBTB16, ZNF106

Down-regulated or lower (311):
SMYD2 CEBPD HSP90AB1 MT1E RPS23 TRIP10 UCP3 HADHA RPL11 SGCG TNNT1 ATP5F1B RAC1 TRIB1 PCBP2 RPL19 MYOM1 CDIPT ZFAND5 EEF1G XIST RPS20 IL6 JUNB MYL12B
RPS3 SYPL1 RPL13A CRISPLD2 EIF4A2 HNRNPA1P10 RGS5 LMBRD1 TSC22D3 VAT1 ACTG1 C3 PRDX6 PSAP GABARAPL2 SASH1 PABPC1 ECHDC3 ACSL1 GABARAP TMEM59 RPS15A VIM GJA1 SERPING1
GADD45B USP13 RPS21 CMPK1 CDC37 COL5A2 GPNMB STATH ATP2A1 NACA RPL23A CALCOCO1 PGM1 RPS17 LAPTM5 HIGD2A DUSP1 IER2 MT1G RORC CEBPB RPS24 CSDE1 RPS9 MT1H
SLPI SLC16A7 RPL27 SH3GLB1 RPL8 FOS RHOBTB1 EIF1AX RPS27 CFL1 LGALS1 VKORC1 CLIC5 LXN TMSB10 HP RPL37 DUSP26 KCMF1 KLF4 RGS2 S100A10 SLC38A2 TIMP1 EIF3E
RPS4X PHYH IFITM3 LEPROT ID2 TMSB4X DDIT4 MYH6 EIF3L PPIA EMP1 MYH7 S100A8 ANXA5 RHOA PDK4 NAMPT DGCR6L PRCP SIK1 TPBG POLR2L HSPB6 KLF10 MT1X
RPL21 RPS29 NDUFS7 LUM BZW2 EEF2 C7 PFKFB3 FDFT1 RPL13 CLDN5 HAS1 IGFBP6 RPL22 GPX3 MT1F NFKBIA HNRNPK RPL41 NDRG1 DDX5 UBB RPL13AP6 IGBP1 HLA-A
CCL2 RTN3 FN1 C1R ASPN ID1 ACAT1 LAPTM4A HLA-G KLHL21 ACADVL IGFBP3 COL3A1 APOLD1 HLA-DRB1 BSG KRT18 KLF2 CCL14 MYL2 MT1M MT1HL1 HUWE1 MYBPC1 CD74
KLHDC3 RPLP1 COL6A2 MYF6 FTL CTSL SPARC ARID5B DEK HMGCS2 RPL32 GSTM2 GRB10 HBA1 HADH TM4SF1 FOSB COL1A1 HIF1A EGR1 SLC20A1 SELENOP UBA52 PTPRO HTRA1
NRDC RPS27A RPL17 CCN1 COL1A2 ACTN3 DCN FEZ2 DTX2P1-UPK3BP1-PMS2P11 PPP3CB EIF4H NCOA4 LOC100505584 SESN1 RPS28 HLA-DRB3 ACTB VPS52 OXA1L TUBA1A RPL3 VPS26A NDUFB4 SAT1 SRP14
NME1-NME2 HLA-DRA RPS26 SYNM PLA2G2A MYC PLCD1 B2M CRYM MYBPC2 ZFP36 THBS2 SRGN RPL10A TSC22D1 MCL1 GAS6 CA3 RPS3A GPD1L GFPT2 PLS3 NIPSNAP2 EEF1A1 JUND
H3-3B EIF1 TSPAN8 HADHB ATP1A2 CST3 CCNI HLA-DRB5 POSTN RPL30 COX6A2 FXR1 CCNG1 PTGES3 PITRM1 ATP6V0C RPS2 HBB PTPN3 CACNA1S SGK1 ATP5MJ FOXO3 UBC PALM2AKAP2
PAM ADAMTS1 TNNI1 HLA-B GEM RYR3 TXNIP RPL9 C1S CD81 NR4A2 EFEMP1 MYOM2 IGFBP4 SATB1 RPL31 SLC19A2 NBL1 SUMO2 RPL39 CCT4 DDX3X RPS18 ANXA1 PPP1R1A
MGST3 CAPN3 MT2A COL6A3 DUSP3 AKAP12 ATP1B3 ITM2B P4HB HLA-C ART3

Set: COPD - Chronic obstructive pulmonary disease C0024117 human GSE475 sample 343
Study: GSE475
